SARS-CoV_48Hour_23935999_GSE47960
Homo sapiens, Harmonizome dataset GEO Signatures of Differentially Expressed Genes for Viral Infections

Study: GSE47960
Link: http://www.ncbi.nlm.nih.gov/geo/query/acc.cgi?acc=GSE47960
Set type: virus perturbation
Association: gene-virus associations by differential expression of gene following viral infection
Measurement: gene expression by microarray

Increased expression (300):
ARMC5, TSC22D2, MID2, NBPF11, KDM2B, ARL16, NFKBIA, SMPD4, HIRA, METTL13, SAMTOR, RBM19, AFG3L1P, CCDC142, TADA2B, CDK5RAP3, RNF43, ZC3H12A, ZDHHC21, UBR4, NXF1, TBC1D9, ANXA2, CELF6, WDR81,
PCGF3, TRIM38, PPRC1, RBM3, ARGLU1, AMOTL2, ZBTB1, GTPBP2, PRKRIP1, MALAT1, CSK, ARIH2, AKAP13, CAV2, E2F3, MICALL2, RBM25, CRIPAK, CHSY1, TPCN1, CCDC93, AKAP8, DEGS1, MPRIP, YJU2B,
SPRED2, YRDC, INO80, USP32P1, DYRK1A, VMP1, RNF114, PPP1R10, ST14, DHRS3, SMS, LPIN1, LATS2, KSR1, PGGHG, DDX55, SUGP2, SRSF6, PLEKHA5, CCNK, EOGT, ZNF638, RCC2, LGALS3BP, ZNF276,
NUP93, TGFBRAP1, LITAF, ZFTA, NSUN5, E2F4, YTHDF1, WASH2P, RING1, ANO9, VPS72, PUS1, MMS19, CHKB, PTP4A1, SP100, JDP2, SYVN1, ZNF628, CNTNAP3B, SLX4, SPINT1, BSDC1, CRYBB2, LRRC4,
CLCF1, KANK1, NSUN5P2, ADM, ASB7, SZT2, CSNK1D, FCHSD2, PISD, XPO1, SUPT5H, MAML1, HPS4, PIK3R4, ABR, TRIM11, TSPYL1, GTF2IRD1, CEBPB, LOC399491, BRD2, DIO3OS, FHIP1B, PIM3, POLR2H,
VCL, COL9A3, MKNK1, USP42, GGA1, TECPR2, MARK1, RBM33, MCL1, SFSWAP, CSRNP1, ALS2CL, ASXL2, FADS2, CLEC16A, DDX5, SMCHD1, DLG5, ANKRD13D, H3-4, RASSF9, METRNL, SUZ12, TMEM132A, ZNF674-AS1,
SAFB2, WASHC1, ARRDC2, RAI1, ZNF692, MTRNR2L6, GDF15, BRD1, MBTPS1, ENTR1, WDR1, ATAD3A, RPL36AL, MPP3, KRABD3, MBD1, HDAC4, ATG4B, H3-5, IRF2BP2, ZNF433, CAPN8, ATXN2L, TTC32, CPT1B,
RYBP, RNF41, JARID2, FAM133B, DGKZ, LCAT, HES1, EIF4G1, CCDC43, POLG, FHOD1, TRIM8, CLK2, SSBP1, SPRY2, TRMT1, ZNF132, XYLT2, STAT6, ANKS6, COX19, ARAP3, LAMA5, IFRD1, KLHL29,
IER2, ORC6, ULK3, PLXNA1, CEMP1, CREBBP, WIZ, PAX9, CENPT, ANKRD30BP2, ZNF750, GTPBP1, TEPSIN, PSME4, DIS3L2, UFD1, LOC285812, PHF2, FAM215B, RUFY3, MUS81, ERICH1, ILF3, DOP1B, EPN2,
CDH1, SIPA1L1, LYG1, CBFB, CD2AP, PDPK1, CASP6, LINC00265, MOSMO, SSH1, MOV10, RNF31, HPS1, TAF1C, FOXK1, ZNF266, LASP1NB, STUB1, STX16, BAIAP2, ENGASE, ZNF618, LRRC47, RELB, CYB5R3,
PUM1, PABPN1, TATDN2, TCIRG1, VPS9D1, LRRC1, INO80E, RXRA, SRC, WDR6, PBRM1, KMT5A, BHLHE40, DDR1, AMT, ZDHHC5, GMFG, TMOD4, WSB1, NEURL4, SMARCC2, CHD2, USP36, AFF1, CD55,
ADGRG1, SEPTIN8, ESRP2, AGAP3, RP9, EP300, EPS8L1, TUBGCP6, PLEKHJ1, TLCD3A, CNN2, RERE, CHD7, NFKBIZ, NFKBID, ZNF419, CDC14C, TMED6, ANKRD20A11P, NCLN, UBC, DNAAF9, SCNM1, CX3CL1, SMG1P1

Decreased expression (300):
RPS6KA1, LDAH, OGFOD1, SLC39A9, CTPS2, KCMF1, NDUFS5, COPS4, NSMCE1, GNE, MPPE1, ADGRA3, TAF13, KLHDC3, CASC3, LMAN2L, SEC11C, TMEM70, PTBP3, METTL26, SERINC3, GTF3C2, COPA, G3BP2, UROS,
PPP1R8, ZDHHC4, GDPD1, PRDX4, ASB3, KLHL9, ATP11C, HMGCL, GATD1, ZDHHC20, KLHL27, METTL6, HAX1, MRPS6, ST6GALNAC6, KLHL12, COPB1, FOXN3-AS1, PSMC1, LIN7B, NIP7, SEC31A, ARMC10, LOC644656, ITGAE,
MRPL47, TMEM9, PTPN11, SAR1A, NRAS, TMEM170A, VPS41, RDH14, DGAT2, AIG1, CWC27, BBS10, BACE2, TINF2, SOX1, TIMM8B, MOB1A, EIF2AK4, FGGY, RWDD2B, EMC10, YPEL5, ARB2A, ZNF652, RBM4B,
ATF6, DFFA, MINDY3, SEC61G, ZBTB33, PIGK, POFUT4, REST, PPP3CB, CUL1, RNF5, UBE2G1, GUF1, PCGF1, S100P, YIPF6, EIF2AK1, POLR2C, DYM, DRAM2, PCMT1, USP19, COPZ1, SENP5, RAB14,
PTS, TIMM17A, TRMT10C, INTS4, ATP6V1E2, VPS52, STAM2, SLC50A1, ISCU, CYP20A1, ZRANB1, ABI2, ORC5, SKIC3, ZNF143, JMJD4, PEX11A, IRX2-DT, MRPL53, COX16, PPP2R1B, TXNL4B, TMEM203, GABPA, TM9SF2,
YWHAE, FBXO7, HDGFL3, GPX8, NICN1, TMEM42, SUMF1, EMC7, IPO13, CHMP4B, TRIM2, TOB2P1, KHNYN, OBI1, NIPSNAP3A, VRK2, NSF, UHMK1, BECN1, YIPF1, ANKRD13C-DT, ZNF24, KPNA4, LAMTOR5, RNF11,
YES1, SEC22B, PDCD2, MLIP, FAXC, UBAC1, GEMIN5, MRPL43, MAX, CBR4, BROX, SSX2IP, ZNF644, NDUFAF1, EMC2, EIF2B2, GOLM2, LOC285074, RARS2, TMEM40, RAP1GDS1, MRPS21, MBNL2, DNM3, TIMM22,
MIB1, CAT, VCF1, TMEM230, PDCL, ATF7IP, SLC15A4, KIAA1143, LMAN1, RB1, NUDT4, THAP1, MTFR1, FBXO33, AP4E1, ZNF818P, FBXO28, LOC100132240, ELP6, GABPB1-IT1, COX18, GPN1, ZNF326, SLC35E3, DET1,
PNKD, PDCD2L, BNIP1, ENTPD3, SLC29A3, BZW2, HMBS, GTF2E1, STK26, FIRRM, NECTIN3, MIGA1, CTNNB1, TFDP2, CCDC25, TP53TG3, PRRC1, EGLN1, COMMD7, ZKSCAN5, POLR1F, POLR3B, DCTN3, MRPL37, NVL,
ZMAT2, LRPAP1, SNHG16, CYBA, CENPBD1P, ELP2, ZNF510, NDUFAF8, PRORP, HNRNPC, HSPA4, SEC11A, COMMD9, APTX, UTP4, SORD, ARIH1, MRPS10, MCRIP1, TMEM128, SRPRB, PWP1, COA3, CTBS, ARL6IP1,
CIDEC, TEX261, UBE2D3, TLR1, RTN3, SEPHS1, COG5, YOD1, MAPK8, ZNF33A, PAFAH1B2, EIF4G2, GTPBP4, SRRD, ASH2L, COPG1, COPB2, METTL9, ECT2, HACD3, FKBP1A, IGBP1, RNF14, KIAA1191, GGT3P,
USP54, MFAP3, UBE2A, RAB3B, CAPZA1, MUC1, RNF40, DHX32, FAM76B, FBXO38, TRMT13, LRRC37A2, C3orf18, PPIL1, NSD3, IDE, SNUPN, TPI1P2, PLS1, TBCA, BDH2, ALG10, C8orf44, HCFC2, MBD3
